# Autologous Antigen-Specific D3-Generated Tolerogenic GSE128816 1

Organism: Homo sapiens
Source: Enrichr library RNAseq Automatic GEO Signatures Human
Set type: genes differentially expressed between conditions of a GEO RNA-seq study

Up-regulated or higher (250):
AAR2, ACAA2, ACTB, ADO, ADRM1, AGRN, AGTRAP, AHCY, AHRR, ALAS1, ALDH1B1, ANKHD1-EIF4EBP3, ANKRD33B, ANPEP, AP1S1, APOD, ARHGDIB, ARPC4, ARSB, ASB2, ATG4A, ATP5F1C, ATP5MC1, ATP5ME, ATP8B4,
AURKB, BAG1, BCKDK, BCL2L1, BCOR, BFSP2, BHLHE40, BMF, C6orf89, CALR, CAP1, CCDC34, CCNB2, CCND2, CD5, CD74, CD82, CD9, CDC25A, CDCA8, CDKN2B, CENPO, CENPU, CEP104, CHMP4B,
CHST3, CLTA, CRAMP1, CTNNBL1, CTSL, CYP1B1, DCTN2, DCTPP1, DDX1, DNAJC8, DOLPP1, DRG1, DTL, DYRK3, E2F1, E2F8, EBI3, EBP, EGLN3P1, EIF2AK1, EIF5A, EMC9, ENO1, ERMAP, FAF2,
FANCI, FBXO5, FBXO6, FBXW10B, FBXW9, FOXH1, G3BP1, GBP2, GEMIN5, GID8, GLA, GNB1, GNGT2, GPR137, GPR68, H2AC18, H2AC7, H2BC11, H2BC12, H2BC17, H2BC6, H2BC7, H3C10, H3C11, H3C12,
H3C13, H4C3, HDLBP, HMGXB3, HOXB4, HSPB1, HYAL3, IFI6, IFIH1, IL13, IL4I1, IPPK, IQCE, IRF2, ISOC1, ITGAL, KANK3, KARS1, KIF15, LGALS3BP, LMNB2, LRR1, LTA, MAMSTR, MCM10,
MCM2, MCM3, MCM4, MRPL12, MRPL58, MSRB1, MTHFD2, MTPN, MYB, MYBL2, MYL6B, NCAPD2, NCAPG2, NEK2, NICOL1, NOB1, NPTN, NR3C1, NTRK2, NUDT1, OAS3, ORC1, ORMDL2, PABIR1, PAQR4,
PCBP1, PCNA, PCTP, PDCD2L, PDE6G, PEA15, PEF1, PGD, PIK3CG, PKM, PLAGL2, PLPBP, POLQ, POP1, PPP1R2P1, PPP2R5D, PRDX1, PRDX5, PSMA4, PSMB8, PSMB9, PSMD14, PSMD2, PTPN6, RAB5C,
RAB7A, RAC2, RAD51AP1, RALB, RBCK1, RBMX2, RFC1, RFC2, RFX5, RHOG, RMI2, RNPEP, RP1-34B20.21, RP11-298A10.1, RP11-460N20.4, RP11-56M3.1, RPL26L1, RRM1, SAE1, SAMD9L, SARS2, SET, SHKBP1, SLC1A4, SLC25A44,
SLC25A5, SLC30A8, SLC43A3, SLC71A2, SMC2, SNRPG, SPATA31H1, SQOR, SRP9P1, SSRP1, ST3GAL1P1, SYK, TAP1, TAX1BP3, TBC1D22B, TEDC2, TFRC, TIMELESS, TK1, TMEM265, TMSB10, TMSB4X, TNFSF4, TOMM40L, TRAIP,
TRIM21, TSSK6, TTI2, TUBB, TUBG1, UBA1, UBB, UBE2L6, UBL7, UHRF1, UQCRH, URB2, URM1, UROS, USP35, VARS1, VDAC1, WARS1, WSB2, YTHDF1, ZBED1, ZC3H7A, ZNF668, ZNF787, ZSCAN32

Down-regulated or lower (250):
PLEKHH2, CDC42P5, RP11-345I18.4, PARVA, RSPH10B, PIGR, TIMM9P2, RP13-15M17.1, PGM3, PCDHB1, RP11-3K24.3, THOC1, PCSK2, SYNE4, RP11-568K15.1, HYAL4, IL11, GRTP1, CCL16, SLC19A3, PRELID1P3, RP11-57K17.1, PPP1R27, RP4-669L17.8, C7,
DRC5, KCTD6, CICP16, ZNF584, CHRDL1, FOXI3, BHLHA15, GFI1B, MATN2, GTSF1, GK5, RPL5P30, SLC16A2, AC090154.1, NECTIN4-AS1, ABCC2, POLR3F, SV2B, RP11-20L24.1, AC074367.1, AC005488.11, WFDC1, GALNT12, RP11-430C7.2, FCF1,
PDE11A, NKTR, PRAMEF19, C9orf72, TUFT1, ZNF169, AL136097.1, MMP7, CRLF1, TNK1, KHDC1, CARD10, HEMGN, PAQR6, RP11-408P14.1, SLC24A2, SCIN, C1orf167, WSCD1, WNK4, ARMH4, CCBE1, SCIMP, SLC22A9, E2F3P2,
MOGAT3, AC073065.3, RP4-730K3.3, TPRXL, SMAGP, TNFSF12-TNFSF13, KATNAL2, SPATA2P1, RP13-346H10.2, TEN1-CDK3, HTRA4, EML1, CDHR4, ZNF602P, SEPTIN7P2, IL11RA, AC016712.1, KLF3P1, AC083862.6, MYO1H, LRRC69, MGAT4EP, MAGI2, RP3-454G6.2, PLA2R1,
ZNF37BP, CCDC81, ZC3H8, GTPBP10, SLC26A2, TCAM1P, TMEM150B, ALDH2, BPIFA3, SACK1E, POLR1G, TSEN15P2, RP11-722G7.1, SNURF, HMGB1P8, RP11-484L7.1, ASRGL1, MTCO3P21, LURAP1, DNAH10, TUBD1, TMEM78, MACC1, SBSPON, TRMT10B,
CLU, RP1-27O5.3, SETP10, ENPP7P8, PNMA8A, MTHFD2P1, ABCG5, PPP2R2C, RP11-484L7.2, C15orf62, RAET1E, SLC30A3, ZNF439, RP11-392A14.9, PLEKHH1, SYTL4, C12orf42, PDE6C, PCYT1B, ITGA11, TAF9BP1, COL9A1, RP11-949J7.8, PYGL, DNM1,
SLC71A3P, ZSCAN5A, COL8A1, BST1, KRT80, SETD6, SLC36A2, DNAH9, FHL2, LRRC37BP1, RP11-44F14.1, ATPAF2, RP11-1223D19.1, A1CF, FMO9P, RPL23AP30, MCHR2, C1orf146, BTD, GDA, CCL28, RAD51D, RNF216P1, EIF4EBP3, RP11-177C12.1,
AC004381.8, WDR73, GPR82, RAP1GAP, KIRREL3, SIRPB2, RP11-730A19.5, ZFP41, CRYZP1, CFAP97D1, RPS15AP12, BTN2A3P, ZC2HC1C, RP11-50E11.2, RP11-56B16.1, RP11-313J2.1, P2RY6, CKMT2, RP11-792A8.1, CNTNAP1, SDR16C6P, FFAR2, GREM2, IGFBP2, KLRC1,
TLCD3B, LRRC49, RPL7P17, FER1L4, PDE3A, RP11-294O2.1, FOXP2, RP11-124L9.1, NUPR1, KCNMB3, STAC2, CYP4F62P, RP11-613F22.6, TNS4, ATP5MGL, NDUFAB1P1, FBXL9P, HTR3B, RP11-214N15.5, BPIFB1, THAP2, LGALS14, TRPC1, CACNB2, RP11-460G11.2,
SLC35A1, CNGB1, RP1-34L19.1, SLC27A1, AC007875.2, TEC, LTBR, TPM1, CTSLP2, HAL, P2RX3, WNT9B, TRMT9B, AC105052.1, SLC26A8, GPRASP3, GARNL3, C6orf141, RFTN2, KRABD2, SLC7A14, IQANK1, HSPA12B, CACNA1A, CD36

Study: GSE128816
